Naproxen_NCI-H661
Homo sapiens, Harmonizome dataset Tahoe Therapeutics Tahoe 100M Perturbation Atlas

Naproxen perturbation in NCI-H661 cell line (Tahoe Therapeutics)

Set type: drug perturbation
Association: gene-drug perturbation associations by differential expression of gene following drug perturbation
Measurement: gene expression by RNA-seq

Increased expression (100):
HSP90AB1, PCBP2, COL11A1, TRIO, UBC, EEF2, PABPC1, VIM, TUBA1B, AHNAK, SRRM2, ENO1, UTRN, APLP2, CFL2, SET, FBXO11, TOP2A, RHOA, MAML2, NCOR2, HSPA9, PDE4D, YWHAE, COL5A2,
LUC7L3, LRRC4C, MB21D2, MAP4K4, USP12, NAP1L1, NPM1, KMT2E, GSE1, CITED2, DYNC1LI1, MYH9, PGAP1, DNAJC5, NRDC, CDH10, ATF7IP, GALNTL6, BAZ1A, PTPRJ, MAP1B, FAM168A, SMC1A, RASAL2, RAPGEF2,
PLS3, PPP1CC, PLEKHA5, GNAI3, SPAG9, NAMPT, DDAH1, KIF1B, DST, CDH4, JARID2, LAMP2, EZR, SNRNP200, TENM3, TRAK1, VPS35, TLK2, LDHA, PDIA6, EMC1, CORO1C, KDM6A, RPL3, NFE2L1,
USP34, PDIA4, SNX14, TENM2, SRRM1, NFKBIA, POU2F1, SUPT5H, BTAF1, LAMC1, RAD23B, TUBA1A, VCP, GBE1, EEF1A1, SRSF11, SNX3, BZW1, RFX3, ID2, MTCL1, TIAL1, PRRC2C, NUCKS1, RAB30

Decreased expression (100):
- HSPA5 (heat shock protein family A (Hsp70) member 5)
- IMMP2L (inner mitochondrial membrane peptidase subunit 2)
- TSC22D2 (TSC22 domain family member 2)
- TMSB4X (thymosin beta 4 X-linked)
- NTM (neurotrimin)
- ACTG1 (actin gamma 1)
- SEMA3D (semaphorin 3D)
- RPS16 (ribosomal protein S16)
- MYL12B (myosin light chain 12B)
- RPLP1 (ribosomal protein lateral stalk subunit P1)
- ERBB4 (erb-b2 receptor tyrosine kinase 4)
- CADM2 (cell adhesion molecule 2)
- GARS1 (glycyl-tRNA synthetase 1)
- SMYD3 (SET and MYND domain containing 3)
- PARD3B (par-3 family cell polarity regulator beta)
- NR2F1 (nuclear receptor subfamily 2 group F member 1)
- SFRP4 (secreted frizzled related protein 4)
- TFRC (transferrin receptor)
- MARCHF6 (membrane associated ring-CH-type finger 6)
- ZFAND3 (zinc finger AN1-type containing 3)
- TPT1 (tumor protein, translationally-controlled 1)
- RPS6 (ribosomal protein S6)
- RPL19 (ribosomal protein L19)
- ROBO1 (roundabout guidance receptor 1)
- GPC3 (glypican 3)
- HNRNPH1 (heterogeneous nuclear ribonucleoprotein H1)
- BACH2 (BACH transcriptional regulator 2)
- CLTC (clathrin heavy chain)
- TAS2R14 (taste 2 receptor member 14)
- BMPR2 (bone morphogenetic protein receptor type 2)
- PRKD1 (protein kinase D1)
- HDAC9 (histone deacetylase 9)
- NIPBL (NIPBL cohesin loading factor)
- TXNRD1 (thioredoxin reductase 1)
- RPL12 (ribosomal protein L12)
- IARS1 (isoleucyl-tRNA synthetase 1)
- ZEB2 (zinc finger E-box binding homeobox 2)
- SLC38A1 (solute carrier family 38 member 1)
- BIRC6 (baculoviral IAP repeat containing 6)
- CMSS1 (cms1 ribosomal small subunit homolog)
- MAP4K3 (mitogen-activated protein kinase kinase kinase kinase 3)
- PPP6R3 (protein phosphatase 6 regulatory subunit 3)
- PARD3 (par-3 family cell polarity regulator)
- UPP1 (uridine phosphorylase 1)
- MNAT1 (MNAT1 component of CDK activating kinase)
- ZFR (zinc finger RNA binding protein)
- RPS8 (ribosomal protein S8)
- TMSB10 (thymosin beta 10)
- JMJD1C (jumonji domain containing 1C)
- POTEF (POTE ankyrin domain family member F)
- ANKRD17 (ankyrin repeat domain 17)
- ARB2A (ARB2 cotranscriptional regulator A)
- HMGA1 (high mobility group AT-hook 1)
- IRF2BP2 (interferon regulatory factor 2 binding protein 2)
- RPL38 (ribosomal protein L38)
- RPS13 (ribosomal protein S13)
- PAFAH1B1 (platelet activating factor acetylhydrolase 1b regulatory subunit 1)
- SLC5A3 (solute carrier family 5 member 3)
- TAF1D (TATA-box binding protein associated factor, RNA polymerase I subunit D)
- TARS1 (threonyl-tRNA synthetase 1)
- CBFA2T2 (CBFA2/RUNX1 partner transcriptional co-repressor 2)
- POU3F2 (POU class 3 homeobox 2)
- HNRNPU (heterogeneous nuclear ribonucleoprotein U)
- RAB2A (RAB2A, member RAS oncogene family)
- USP53 (ubiquitin specific peptidase 53)
- HNRNPA2B1 (heterogeneous nuclear ribonucleoprotein A2/B1)
- DLG1 (discs large MAGUK scaffold protein 1)
- POLR2A (RNA polymerase II subunit A)
- EIF1 (eukaryotic translation initiation factor 1)
- RPL36A (ribosomal protein L36a)
- COG5 (component of oligomeric golgi complex 5)
- RPL34 (ribosomal protein L34)
- RPL35A (ribosomal protein L35a)
- RPS10 (ribosomal protein S10)
- NCOA1 (nuclear receptor coactivator 1)
- RPL37A (ribosomal protein L37a)
- KDM3A (lysine demethylase 3A)
- PPP2R5E (protein phosphatase 2 regulatory subunit B'epsilon)
- HNRNPD (heterogeneous nuclear ribonucleoprotein D)
- SRP54 (signal recognition particle 54)
- OGA (O-GlcNAcase)
- STRN3 (striatin 3)
- UBE2H (ubiquitin conjugating enzyme E2 H)
- RPL7 (ribosomal protein L7)
- ATP1B3 (ATPase Na+/K+ transporting subunit beta 3)
- HSPH1 (heat shock protein family H (Hsp110) member 1)
- NPR2 (natriuretic peptide receptor 2)
- NDFIP1 (Nedd4 family interacting protein 1)
- RPS19 (ribosomal protein S19)
- PPP2R5C (protein phosphatase 2 regulatory subunit B'gamma)
- CDH6 (cadherin 6)
- CDC27 (cell division cycle 27)
- CCDC88A (coiled-coil and HOOK domain protein 88A)
- HNRNPL (heterogeneous nuclear ribonucleoprotein L)
- HDAC2 (histone deacetylase 2)
- TWSG1 (twisted gastrulation BMP signaling modulator 1)
- PICALM (phosphatidylinositol binding clathrin assembly protein)
- ARHGAP5 (Rho GTPase activating protein 5)
- ZNF292 (zinc finger protein 292)
- ADAM10 (ADAM metallopeptidase domain 10)
